Gene list: BRD-K70831943_-666_MCF7_6.0_h_10.0_um
Species: Homo sapiens
Database: Harmonizome dataset LINCS L1000 CMAP Signatures of Differentially Expressed Genes for Small Molecules
Set type: small molecule perturbation
Association: gene-small molecule associations by differential expression of gene following small molecule perturbation
Measurement: gene expression by L1000 assay

Increased expression (30):
1060P11.3, ALCAM, ALOX5, ATP6V1D, COPS7A, CTSB, FN1, GLUL, HMOX1, HP, IGFBP4, KDELR3, LEF1, MICAL2, NELL2, NID2, PCP4, RGCC, SCGB2A2, SERPINA1, SH3TC1, SORD, SPON1, TDO2, TIMP3,
TSPAN5, TXNIP, UCP2, WT1, ZBTB18

Decreased expression (59):
TMC5, ERBB2, MYH11, UBE3C, POLR1D, CDKN1B, TDG, EFEMP1, APLP2, PPIC, H2BC12, ITFG1, SFRP1, ADAMDEC1, LGALS1, MKNK2, PTN, FEZ1, SERPINB1, CDC20, MIR22HG, HPRT1, CRABP1, LYPLA1, ENPP2,
MT1E, ABCA8, GPRC5A, LGR4, EI24, AQP3, NPY1R, CXCL14, MAB21L2, UBR7, SLC6A14, FXYD6, CSTA, MAPK6, GSTP1, KRT14, POLR3E, CCL19, NOL3, PPP2R3C, SUPV3L1, HAT1, NETO2, CSRP1, UFM1,
GOLGA8H, FABP5, TM4SF1, OXA1L, DPYSL2, CDH1, NXT2, LMO2, LDLR
